Propylene Glycol-2000 mg/kg in Water-Rat-Liver-3d
Rattus norvegicus, Enrichr library DrugMatrix

Set type: genes differentially expressed in rat or human cells and tissues after a compound
Resource: https://ntp.niehs.nih.gov/drugmatrix/

Up-regulated or higher (294):
Abcb11, Abcc2, Abcf2, Acadl, Acat1, Acly, Acp2, Acsl3, Acsm2, Acss2, Acta2, Adamts1, Adi1, Adora3, Adss2, Adtrp, Auh, Aif1, Akr1c14, Akr7a3, Alb, Ankrd13c, Apcs, Apoa1, Apoa2,
Apoa5, Apoe, Arl6ip5, Arl8b, As3mt, Asic3, Tat, Atf3, Atp1b1, Atp5f1a, Atp5f1c, Atp5mf, Atp5pb, Babam2, Bkgd, Btg2, Bzw1, C1galt1c1, C2, C4bpa, C4bpb, C5l1, C9, Cbs, Ccl6,
Cd14, Cd74, Cdc50a, Cela1, Cept1, Ces1c, Chchd3, Chka, Chkb, Chmp5, Cisd1, Clpx, Cltc, Col2a1, Comt, Cops2, Cops6, Cox14, Cox7b, Cp, Cpn1, Cpq, Cpt1a, Ctla2a, Ctsf,
Cul3, Cxcl12, Cxcl9, Cyp2c22, Cyp2c6, Cyp3a23-3a1, Cyp7a1, Ddc, Decr1, Depp1, Diaph1, Dnajc9, Dnpep, Dohh, Dpys, Dram2, Ebpl, Echdc1, Eef1b2, Egfr, Eif4e, Eif5, Emc10, Enc1, Ephx1,
Erlin1, Fabp1, Fabp7, Fads1, Fads2, Fbxw5, Fgf9, Fndc3a, Fth1, G3bp2, G6pc1, Gbe1, Gck, Gk, Glod5, Glul, Grhpr, Gstm1, Gsta3, Hadh, Hao2, HIAT1, Hmgn1, Hnrnpk, Hnrnpm, HSD3B,
Id2, Il1a, Insig2, Jun, Kat2b, Kcna2, Kctd6, Klf6, Kynu, Lactb2, Lage3, Laptm4b, Ldha, Ldhal1, Man1a1, Marchf6, Mbl1, Memo1, Mgst1, Mmp2, Mpc1, Mpnd, Mrpl15, Mrpl16, Mrpl41,
Mrps14, Mrps28, Mrps35, Mrps5, Mrps7, Msmo1, Mtarc1, Mtx2, Mvd, Myh9, Naxd, Ncl-ps1, Ndufb8, Nedd4l, Nfe2l2, Nlgn2, Nme2, Nnt, Notch2, Nptxr, Nqo1, Nr0b2, Nr1h4, Nt5e, Nudt4,
Oaf, Osbpl9, Pacc1, Pcbp1, Pck1, Pdia5, Pecr, Pgap6, Pgk1, Pgrmc1, Phb2, Plac8, Pmvk, Pnrc1, Ppp1cb, Ppp1r3c, Prdx1, Prkd3, Prodh2, Psma4, Psma5, Psma6, Psmb10, Psme1, Pxmp2,
Rab5if, Rack1, Ran, Rarres2, Rbbp7, Rbis, Rbm8a, RGD1309362, RGD1564906, RGD1565157, Rnase4, Rnaset2, Rnf128, Rnf130, Rpl10, Rpl12, Rpl21, Rpl32, Rpl6, Rps11, Rps17, Rps20, Rps3a, Rps5, Rps6,
Rps7-ps20, Rps8, Rpsa, Rrp7a, S100a16, Sccpdh, Scp2, Selenof, Selenop, Serf2, Serpina10, Serpina3c, Shfl, Sik1, Skic8, Slc25a25, Slc34a2, Slc38a2, Slc40a1, Sod1, Spon2, Spp2, Srd5a1, St3gal6, SULT1C1,
Sult1e1, Sult2a1, Tacr1, Tagln2, Tardbp, Tars1, Tceal8, Tcp1, Tgm2, Timm8a1, Tm4sf4, Tmem135, Tmem14c, Tmem150a, Tmem97, Trir, Tsc22d1, Tsc22d3, Tsen34, Tsku, Tspan31, Ttc1, Ttc13, Tubb4b, Txn1,
Tyrobp, Uba2, Ubl3, Ugdh, Upb1, Uqcrc2, Uqcrh, Vdac2, Vdac3, Vegfa, Vmp1, Wdr36, Xpo1, Yipf1, Ywhah, Zc3h15-ps3, Zfand6, Zfp36l1

Down-regulated or lower (306):
Abcc6 Abhd14b Acaa1b Acaa2 Acad8 Acads Acadvl Acox2 Acp3 Adh1c Adipor2 Ahcy Aifm1 Ak3 Alad Aldh3a2 Amacr Amfr Aox1 Apoc1 Araf Arg1 Asgr1 Asgr2 Aspg
Atp5mc1 Atp5mc2 Atp5mc3 Azgp1 Bach1 Bckdhb Bri3 Bsg C3 Ca3 Calm3 Cavin3 Ccdc126 Ccs Cd1d1 Cd302 Cdh17 Cdo1 Cebpa Cfi Cggbp1 Churc1 Cideb Cisd3 Cldn3
Clu Cmbl Col18a1 Col4a1 Commd5 Commd8 Copa Cope Cops9 Copz1 Coq10a Cox5a Cpb2 Crym Ctbs Ctdsp1 Cth Ctsc Cyb5a Cyb5b Cycs Cyp2a2 Cyp2c11 Cyp2e1 Cyp4f6
Cyp51 Dcxr Dgat2 Dhrs1 Dhrs3 Dnajc3 Dnase1l3 Uox Dph3 Dpyd Dusp7 Ebp Echs1 Eci3 Eif4a1 Emc3 Emc6 Enpp2 Ephx2 Erp29 Ethe1 F5 Fbp1 Fbxo9 Fcgrt
Fetub Fgb Fkbp1a Fmo3 Fmo5 Ftcd Furin G0s2 Gabarap Gadd45gip1 Gamt Gc Gdf15 Gdi2 Glmp Glrx3 Gnb1 Gnmt Gnpnat1 Gsta2 Gstt3 Haao Hacl1 Hal Hmga2
Hmgcs1 Hp Hpn Hrg Hsd17b10 Hsd17b2 Hsd17b6 Hsd3b7 Hspa13 Hspa5 Hypk Ibsp Inmt Irf9 Itih3 Itih4 Itm2c Ivns1abp Jade1 Khk Pnp Kmt2b Lamp1 Lamp2 Lamtor2
Lcat Ldhd Lipc LOC120101643 LOC679725 LOC685548 Lrpap1 Lsr Macrod1 Mag Map2k5 Mat1a Mbd3 Mgat4b Micos10 Mif Mogs Mpp1 Mpst Mrpl52 Mrps12 Mrps23 Mrps24 Napa Naxe
Ndufa3 Ndufa5 Ndufb11 Ndufb7 Ndufs7 Ndufv2 Nedd4 Nherf1 Nipsnap1 Nit2 Nme1 Nme3 Npm1 Nrbp2 Nrep Nudt16l1 Numb Nupr1 Orm1 Os9 Ostf1 P4hb Pabir1 Pah Pbld1
Pdia3 Pdia4 Pfkfb1 Pgam1 Phlda3 Pigr Pklr Plau Plg Pmpca Pon1 Popdc2 Ppa1 Ppp2r1b Prph Psma1 Psma2 Psmb3 Psmb7 Psmc2 Psme2 Pts Pxmp4 R3hdm2 Rab11a
Rbp1 Rcl1 Reep6 Retreg1 Retsat RGD1561181 Rmnd5a Rnasek Rpl18 Rpl23 Rpl39 Rps10 Rps15 Rps19 RT1-Da Sar1b Scarb1 Sdcbp Sdhb Sds Sec22b Selenbp1 Selenow Sephs2 Serp1
Serpina3m Serpina3n Serpind1 Serping1 Sert1 Slc10a1 Slc22a18 Slc25a30 Slc27a2 Slc2a2 Slc37a4 Slc38a3 Slco2b1 Smad5 Smim14 Smpd1 Snx3 Sparc Spcs3 Sptbn1 Srm Srsf5 Stard10 Stat2 Stat3
Stmn1 Stmp1 Sult1a1 Swi5 Thnsl2 Tmbim6 Tmed10 Tmed2 Tmed7 Tmed9 Tmem176a Tmem205 Tmem223 Tmt1a Tpsb2 Tpt1 Tram1 Trappc5 Trappc6a Trim28 Tst Ttn Ube2r2 Ubl4a Ugp2
UGT1A6 Unc5a Urah Wbp2 Wfdc2 Xylb
